Gene list: Terfenadine_NCI-H23
Species: Homo sapiens
Database: Harmonizome dataset Tahoe Therapeutics Tahoe 100M Perturbation Atlas
Description: Terfenadine perturbation in NCI-H23 cell line (Tahoe Therapeutics)
Set type: drug perturbation
Association: gene-drug perturbation associations by differential expression of gene following drug perturbation
Measurement: gene expression by RNA-seq

Increased expression (100):
SCD HSP90AB1 TXNRD1 EEF2 KPNA4 HERC4 NFAT5 JMJD1C TRIO MDGA2 NIPBL YWHAZ CLTC POLR2A RAB7A SFPQ ADIPOR2 WNK1 PABPC1 MARCHF4 ZFAND3 UBAP2L TPM3 UBR4 BNIP3L
HOMER1 ELL2 COPA ERRFI1 CSNK1A1 EXOC6B STC1 GNAI3 INTS6 ARIH1 TLN1 ATP11A ADAM17 PUM1 PCBP2 SLC38A2 ARID1A ERBIN RICTOR XPO1 PRKCE CTNNA1 SIPA1L1 DYNC1H1 SENP6
NR4A3 PREPL ANKRD17 SPRED2 NCKAP1 HIVEP2 HMGCS1 RPS12 ZSWIM6 PDE4D ANO6 YES1 GBE1 CSDE1 SPAG9 KDM7A TMEM41B HSPA8 FNDC3A SEMA3C HUWE1 EIF4G2 VPS13B GATAD2B USP9X
STK4 REL KDM2A SF3B1 TIPARP OGT GPHN YME1L1 ARHGEF11 SNAP25 CUL3 PFDN2 AKT3 FBXO11 DCBLD2 ZNF638 GPATCH2L MYO6 RALGAPB COG5 WDR26 POLR2B AFF4 UBAP2 SRP54

Decreased expression (100):
- GAPDH (glyceraldehyde-3-phosphate dehydrogenase)
- PTMA (prothymosin alpha)
- HSP90B1 (heat shock protein 90 beta family member 1)
- ITPR2 (inositol 1,4,5-trisphosphate receptor type 2)
- RPS21 (ribosomal protein S21)
- HSPA5 (heat shock protein family A (Hsp70) member 5)
- MTHFD1L (methylenetetrahydrofolate dehydrogenase (NADP+ dependent) 1 like)
- TFPI2 (tissue factor pathway inhibitor 2)
- TMSB10 (thymosin beta 10)
- RYR3 (ryanodine receptor 3)
- THSD4 (thrombospondin type 1 domain containing 4)
- MCL1 (MCL1 apoptosis regulator, BCL2 family member)
- RPS29 (ribosomal protein S29)
- PDE10A (phosphodiesterase 10A)
- NCOA7 (nuclear receptor coactivator 7)
- RPS15 (ribosomal protein S15)
- YWHAB (tyrosine 3-monooxygenase/tryptophan 5-monooxygenase activation protein beta)
- SHANK2 (SH3 and multiple ankyrin repeat domains 2)
- ACTG1 (actin gamma 1)
- HLA-B (major histocompatibility complex, class I, B)
- CAVIN1 (caveolae associated protein 1)
- YBX3 (Y-box binding protein 3)
- RAD51B (RAD51 paralog B)
- TPM4 (tropomyosin 4)
- NUCKS1 (nuclear casein kinase and cyclin dependent kinase substrate 1)
- AKAP12 (A-kinase anchoring protein 12)
- RPS10 (ribosomal protein S10)
- MYL12B (myosin light chain 12B)
- TANC2 (tetratricopeptide repeat, ankyrin repeat and coiled-coil containing 2)
- RPL19 (ribosomal protein L19)
- RPL38 (ribosomal protein L38)
- TPT1 (tumor protein, translationally-controlled 1)
- ATXN1 (ataxin 1)
- TPM2 (tropomyosin 2)
- VCL (vinculin)
- MYL12A (myosin light chain 12A)
- PHLDB2 (pleckstrin homology like domain family B member 2)
- MT2A (metallothionein 2A)
- RRM2 (ribonucleotide reductase regulatory subunit M2)
- RPLP2 (ribosomal protein lateral stalk subunit P2)
- WWOX (WW domain containing oxidoreductase)
- RPS6 (ribosomal protein S6)
- ZMYND8 (zinc finger MYND-type containing 8)
- AFF3 (ALF transcription elongation factor 3)
- HMGA2 (high mobility group AT-hook 2)
- FNDC3B (fibronectin type III domain containing 3B)
- RPL8 (ribosomal protein L8)
- RPLP1 (ribosomal protein lateral stalk subunit P1)
- AHNAK (AHNAK nucleoprotein)
- RPL32 (ribosomal protein L32)
- IER3 (immediate early response 3)
- RIMS2 (regulating synaptic membrane exocytosis 2)
- KHDRBS1 (KH RNA binding domain containing, signal transduction associated 1)
- RPS24 (ribosomal protein S24)
- SLC25A37 (solute carrier family 25 member 37)
- MARCKS (myristoylated alanine rich protein kinase C substrate)
- PRH1 (proline rich protein HaeIII subfamily 1)
- RPS27A (ribosomal protein S27a)
- PHF20 (PHD finger protein 20)
- FMN1 (formin 1)
- EIF5B (eukaryotic translation initiation factor 5B)
- ASAP1 (ArfGAP with SH3 domain, ankyrin repeat and PH domain 1)
- DEK (DEK proto-oncogene)
- EIF4A1 (eukaryotic translation initiation factor 4A1)
- POTEF (POTE ankyrin domain family member F)
- ATRX (ATRX chromatin remodeler)
- AGAP1 (ArfGAP with GTPase domain, ankyrin repeat and PH domain 1)
- H3-3B (H3.3 histone B)
- EGR1 (early growth response 1)
- RPL35A (ribosomal protein L35a)
- SAMD4A (sterile alpha motif domain containing 4A)
- KPNB1 (karyopherin subunit beta 1)
- RPL36A (ribosomal protein L36a)
- RPLP0 (ribosomal protein lateral stalk subunit P0)
- CLIP1 (CAP-Gly domain containing linker protein 1)
- RPL12 (ribosomal protein L12)
- ASH1L (ASH1 like histone lysine methyltransferase)
- SSH2 (slingshot protein phosphatase 2)
- TPM1 (tropomyosin 1)
- RPS25 (ribosomal protein S25)
- CAPZA1 (capping actin protein of muscle Z-line subunit alpha 1)
- CAP1 (cyclase associated actin cytoskeleton regulatory protein 1)
- S100A10 (S100 calcium binding protein A10)
- PITPNC1 (phosphatidylinositol transfer protein cytoplasmic 1)
- TOP2A (DNA topoisomerase II alpha)
- PRRC2B (proline rich coiled-coil 2B)
- EML4 (EMAP like 4)
- BMP5 (bone morphogenetic protein 5)
- CUX1 (cut like homeobox 1)
- H1-0 (H1.0 linker histone)
- ZBTB20 (zinc finger and BTB domain containing 20)
- ITSN1 (intersectin 1)
- TCEAL4 (transcription elongation factor A like 4)
- RPS23 (ribosomal protein S23)
- NCAPD2 (non-SMC condensin I complex subunit D2)
- FLOT1 (flotillin 1)
- CD2AP (CD2 associated protein)
- SDK1 (sidekick cell adhesion molecule 1)
- RPL7A (ribosomal protein L7a)
- ATP5F1B (ATP synthase F1 subunit beta)
